# CPC013 VCAP 24H-btb06091sc-10.0

Organism: Homo sapiens
Source: Enrichr library LINCS L1000 Chem Pert
Set type: genes differentially expressed after treatment with a drug or compound
Resource: https://clue.io/

Up-regulated or higher (95):
AAGAB AGRN AGXT AKT1 AKT3 ALDH6A1 ALDOB AMBN ANKRD12 ANKRD2 AP3S2 APIP APOE ATP5MJ ATP6V0E2 ATRX BFAR BIN3 BLCAP CA14 CACNA1I CACNB2 CACTIN CANT1 CAPRIN1
CASKIN2 CBLL1 CCDC25 CCL5 CCNA2 CD7 CD81 CD84 CDHR1 CDKN2D CEBPD CHIC2 CHRNG CLN3 CNTLN COL19A1 COL2A1 CRYZ CT62 CTF1 CXCR1 DAG1 DRD1 EHMT1 EI24
EOLA1 EP300 ERG ERG28 ERLIN1 FBXO28 FN1 FOSL1 GATA3 GNAT1 GOLGA2 GPAA1 HCG4B HRH3 HSD17B6 HSPH1 ICAM3 INVS LOXL1 LSM14A LYRM1 MBNL2 MELK MPC2 NPR2
NUBP2 OLFML2B PIGB PLXNA1 PMM2 POLD4 PTBP2 PTK2B RAB21 RAB27A RETREG2 RPAP1 SOX11 STK10 SYNGR3 TMEM258 TOP2A TP53 ULK2 WDR26

Down-regulated or lower (44):
AMACR, AMD1, APMAP, ARL1, ARL6IP4, BAHCC1, BCL6, CD24, CHMP6, CHRD, CLK4, CNOT4, CNOT8, CUL9, DZIP1, ENPP1, FLI1, FXYD7, GART, GM2A, GUCY1A2, H2AC4, HLA-DRA, IL16, INF2,
ING1, ITPR1, KCNF1, KLK13, L1CAM, L1TD1, NRG1, PPFIBP2, PPIA, PRDX2, RRN3, SMNDC1, SPTAN1, TMEM161A, TPD52L2, YRDC, ZNF821, ZNF83, ZNF862
